Prom1 Cd133 Dependent Drg GSE147936 1
Mus musculus, Enrichr library RNAseq Automatic GEO Signatures Mouse

Study: GSE147936
Set type: genes differentially expressed between conditions of a GEO RNA-seq study

Up-regulated or higher (250):
6820431F20Rik, Abhd2, Aff3, Akap1, Apoo-ps, Arap2, Armc7, Arxes2, Ass1, Atp13a3, Atp1a1, Auts2, Bcl6, Bgn, Bhlhe41, Bmpr1a, Cachd1, Cadm1, Calca, Caprin2, Cbfb, Ccdc88c, Ccng1, Cd276, Cd9,
Cdk2ap1, Cdkn1a, Celf4, Cemip, Chchd2, Chchd4, Clmn, Cmtm3, Col1a1, Col24a1, Cox6b2, Cpne2, Cpne6, Csrnp2, Cux2, Cxxc4, Cxxc5, Dcxr, Ddias, Ddit3, Dgkh, Dgkq, Dlk1, Dock8, Dscaml1,
Eda2r, Efnb2, Egr1, Ei24, Eif2a, Eif5, Elavl2, Ephx1, Erf, Etv6, F2r, F2rl2, Fam174b, Fastkd1, Fat1, Fgf18, Flrt1, Fmn1, Fn1, Frmd4a, Fut8, Galc, Gm15725, Gm4202, Gm42715,
Gm4294, Gm43008, Gm5424, Gm9385, Gng5, Gpr83, Gprin3, Greb1, Gria3, Grid2ip, Gse1, Gtse1, H3f3b, H60b, Hip1, Homer3, Hoxb5, Hoxb8, Hpcal1, Ier5l, Ifitm10, Igdcc4, Igfbp5, Igsf21, Inip,
Insm2, Insyn2a, Irf2bp1, Irs2, Islr2, Itga9, Jmy, Kcnh1, Kirrel3, Klhdc7a, Laptm4b, Lhfpl1, Lpp, Lrrc57, Lrrc58, Luzp1, Mafb, Map3k20, Mcam, Mctp2, Mgat4a, Mical1, Mmp14, Mob3b, Mrps25,
mt-Co2, Mxra7, Mybbp1a, N4bp1, Ncald, Ncam1, Ncoa4-ps, Nefh, Nell1, Neto2, Nfia, Ninj1, Nkrf, Arc, Nol9, Nos1, Nptx2, Nr2f2, Nxn, Onecut1, Opcml, Id3, Pate9, Pbx1, Pcdh10,
Pcdh19, Pcdhgb1, Pcgf2, Pcna, Phlda3, Pid1, Pidd1, Pierce1, Piezo1, Pisd-ps2, Pla2g7, Plcd4, Plekha6, Plekhg1, Plk2, Plxna1, Plxnb2, Podn, Polr3a, Prmt2ip, Prps2, Psrc1, Ptbp3, Tns1, Rars1,
Rasgef1b, Rasl11a, Rbm43, Rcc2, Rnf217, Rph3a, Rpl28-ps1, Rpl6l, Rps15a, Rps2, Rsf1, Sacs, Sema6a, Sertm2, Sesn2, Sh2b3, Shank1, Shf, Sik1, Slc12a4, Slc12a7, Slc17a7, Slc22a17, Slc52a3, Slc5a6,
Slc6a6, Smad9, Smg1, Sp6, Sparc, Spry2, Spry4, Ssbp4, St14, St8sia2, St8sia6, Sting1, Stra6, Stum, Suco, Sulf2, Susd4, Svil, Tacc1, Taok1, Tbc1d8, Tcf3, Tead1, Polk, Tet2,
Tle3, Tmem100, Tmem43, Tnfrsf10b, Tpbg, Tpt1-ps3, Trappc11, Trib1, Trim36, Trp53inp1, Tshr, Tspan5, Ttll3, Unc5b, Usp38, Utp20, Xpr1, Zbtb1, Zbtb25, Zbtb7c, Zdhhc2, Zfp365, Zfp423, Zfpm1, Zmat3

Down-regulated or lower (250):
Cdk2ap1rt, Ccpg1, Grb10, Ap4m1, Prlr, Syn2, Paip2b, Tm7sf2, Tnr, Lypd6, Twsg1, Hpca, Fbxo2, Gm18588, Kit, Scd2, Sstr2, Sap18b, Aldoc, Snx7, Anxa5, Scn10a, Foxj1, Egln3, Clec2l,
Etv1, Abca2, Wdr6, Gm21596, Ankdd1b, Gabra2, Sez6, Ptms, Hmgcs1, Calr, Cygb, Zfp617, Ddr2, Smoc1, Rho, Myo16, Rasgef1c, Fam131b, Acot6, Nfe2l1, Dhcr24, Tuba4a, Ctnna2, Phactr3, Fdps,
Iqsec1, Hspa5, Trappc1, Cox6b1, Gm8355, Pgd, Dtna, Faap20, Cfap97, Dhcr7, Mvd, Fam184b, Col6a2, Ttyh2, Ube2s, Alg14, Galr1, Sfxn5, Fbxo10, Slco5a1, Zfpm2, Spata31f1c, Gm6434, Rspo4, Riok1,
Myadm, Csnk1g2, Rsph3a, Ptprz1, Nudt4, Syt13, Vash2, Hmgcr, Ndfip2, Arhgap20, Gfra3, Gng3, Cdh8, Dysf, Zcchc12, Bbs4, Ldlr, Diras1, Slc6a8, Pcdha5, Ppp1r1c, Rybp-ps, Anapc11, Hectd3, Steep1,
Cdk10, Gm2163, Gmppa, Uqcr10, Gapdh-ps16, Gsg1l, Gps2, Snap47, Adgrg6, Tmeff2, Stard4, Gm14150, Ndst4, Hacd3, Kcnk18, Ca11, Spata2l, Gm29808, Coro1b, Prag1, Stat2, Abcb6, Mpp2, AW551984, Pcdhga4,
Ptchd1, Adcy8, Tecr, Caly, Dynlt1f, Sqle, Rpl10a-ps1, Arxes1, Raf1, Gpr162, Idi1, Igsf8, Arrdc2, Mvk, Elovl6, Stmn3, Nrsn2, Surf4, Plxnd1, Lss, Caml, Fstl5, Mpnd, Cdh18, Ccn3,
Slc25a1, Insig1, Tprg1l, Cdhr1, Glyr1, Sphkap, Eno1, Gm9726, Atp6v1g2, Slc2a6, Adgrd1, Pmp22, Zbtb22, Brms1, Atp6v1f, Fam171b, Grm4, Scd1, Asic4, Glrx, Fasn, Bdh1, Mmd2, Anapc7, Gm10600,
Stmn2, Fxyd7, Rcn3, Rnf157, Oaz3, Spcs2, Psenen, Tbc1d22a, Gm12481, Acsl4, Cds1, Sncg, Fxyd2, Bean1, Hcn3, Mdga1, Nhsl2, Mical2, Septin4, Ap1g2, Aldh3a2, Colgalt2, Tapt1, AF529169, Ache,
Apmap, Idh1, Gm38393, Snapin, Taf5l, Stac2, Mien1, Bag2, Acly, Fgf11, Lyrm9, Psmf1, Rps15a-ps7, Nkiras2, Tubb2b, Fam171a2, Msi1, Rpl14-ps1, Kcnc3, Prdx1, Rps12, Nsdhl, Uchl1, Tmem138, Acat2,
Msmo1, Mlf2, Tppp3, Comtd1, Fads2, Nt5dc2, Coq5, Stmn4, Slc24a5, Agfg2, Gm6136, Cisd3, Prr5, Zfp385b, Chml, Rhof, Micall2, Bche, Tmem97, Pcyt2, Mea1, Napa, Cstb, Marcksl1, Mmab
